Set: BE-71-AV63_10uM
Species: Homo sapiens
Database: Harmonizome dataset NIBR DRUG-seq U2OS MoA Box Gene Expression Profiles
Description: Dose=10uM, N1-(2-Aminophenyl)-N7-phenylheptanediamide, HDACs targeting HDAC1, HDAC3 (Novartis, 9543539)
Link: https://pubchem.ncbi.nlm.nih.gov/compound/9543539
Set type: drug perturbation
Association: gene-drug perturbation associations by differential expression of gene following drug perturbation
Measurement: gene expression by RNA-seq

Increased expression (282):
MT2A IL18 RPS5 MT1E CYP4F2 HBA2 ASMTL PIKFYVE MMP10 CCDC85B RPS10-NUDT3 STMN4 PCDH1 PLPP2 RPL18A SPANXB1 RRP9 RPL36 PHLDA2 RPL8 CKB RPS15 LBHD1 MT1X GAST
CSRP1 UPP1 ATF4 KCNQ2 CDC20 TMPRSS9 TTC9B UBB FHOD1 CARHSP1 GAPDH RPL18 ETV4 ZNF593 SCRT1 APEH RPS18 ID1 RPL28 CAMKV TEX19 TUBA4A ATP6V0B TMEM205 GOLGA7B
HMGA1 RPS19 BLVRB TUBB2A ISG15 MRPL13 KRTAP2-3 RIMKLA POLR2L THEM6 IER3 S100A6 MRPL41 NGFR ATP5F1D TSTD1 FBL PLAUR BOP1 CTU2 PAQR4 LGALS1 TNFSF9 NCAM1 SYP
MAPK12 PLK3 OBSL1 CARD19 PPM1J TUBB4B POP7 RPLP2 HES7 CRLF1 SYTL3 IER2 PLIN3 PPP1R35 DYNLL2 EIF4EBP1 ITGA5 GRHL1 TUBB2B GSTP1 ACOX2 MAPK8IP2 GABRD JPT1 SLC52A2
PPP1R1A HMOX2 RELL2 EEF1A2 PLCD1 RNF145 RPL35 ZNRD2 SDC4 TGM2 LSR CNFN NDUFS8 FSCN1 A1BG SYNGR2 PRDX5 USH1C DENND10 RPS3 SCO2 TIMP1 RHOB RPS10 CTU1
TPPP OXLD1 KLHDC8A SH2D3C RHOF KISS1 SPANXN3 ETV5 EMILIN2 PPP3CA HBA1 CHST8 AVPI1 NEFH ANTKMT FASTKD4 ADCK5 HDAC5 DNAJC12 NTMT1 ARC SPANXA1 ENKD1 RHOG NECTIN2
NES ATG101 GNB1L ANKRD13D FBXL15 RPL29 SEPTIN12 AREG PRKD2 CYP4F3 ZG16B FGFR1 SLC2A3 NDUFB9 PDRG1 RAMP3 ARID5A SDHAF1 HYAL2 GDAP1L1 MRPL36 GAL3ST1 THAP7 KRT34 CIAO2B
RNF24 NDUFA11 UBE2S PAEP MRPL12 CD300LB RPS28 TMEM177 EXTL3 UBC RPL15 IFI27L2 POMGNT2 SPANXA2 ORAI1 SRXN1 SYN1 CRYM CCN2 IL23A ARHGEF39 CBR1 VGF CYP2S1 C11orf86
SHANK3 DHRS2 SNCB EHBP1L1 ASL AAK1 C19orf81 DHDH MYL12A BRI3BP HAGHL LRRFIP1 AKR1A1 EEF1D CFH RPL35A ACOT7 CLUH CLDN1 KLC3 PMEPA1 SIPA1 HLA-E CITED2 PAG1
B3GAT3 SHFL MFSD2B ADGRE5 PCSK1N SLC48A1 ELFN1 PLLP RPS27 PHC2 RNF126 MRPS34 SMIM29 SPSB2 MRPS18A PLEKHH2 ELOB PRKCG IRF8 S1PR2 ETV7 IL24 HIP1R TSPAN11 CDK5R2
TXNRD1 HPCAL1 PSMB3 ROMO1 RAC2 SQSTM1 HLA-F APBA3 TACC1 PTGS1 UNC5D CRIP2 MICA UBE2QL1 RUNDC3A ZNF180 CD40 S100A9 TRIM43 NUP93 RPS26 SAMD14 TBC1D25 CHGA MAP1S
MAPT CHST12 SLC2A6 GPRIN1 MAP2K3 KREMEN2 CDR2L

Decreased expression (530):
TRIP6 AP1M2 CLPTM1L SERPINH1 TPM1 CALM2 PDLIM1 EDN2 HDGF GUK1 DTYMK PHF19 GNAS SPARC TPGS2 ERG28 TYMS CXCL14 OST4 GLS2 ANXA8L1 PMF1-BGLAP JTB TNNI3 S100A2
SPG21 STMN1 COMMD4 ANXA2 TMSB4X FSTL1 RBP1 AP2M1 CCDC80 HIGD2A MFAP5 KRT81 CENPM KCNMA1 PCLAF PCLO SLC12A7 SHISA5 PDLIM2 BRK1 MAZ TAGLN IRAK1 SUMO2 TUBB
PHPT1 XRCC6 DYSF NNMT HRNR HAPLN1 GABARAP SOAT2 FHL2 NDUFAF8 RNF103-CHMP3 PPP1R14B SCX SYNPO MARCKSL1 CDK4 MAGED1 WNT11 YBX1 EFEMP2 BIRC5 CSDE1 PIGT ATP5MC2 EPC1
PLAC8 COX8A EIF4G2 ANAPC5 SEPHS1 GPC1 PSMB6 MAB21L4 RBM3 MFAP2 RPLP0 GINS2 COMMD9 TFDP1 SRMS PSMB5 NEDD8 APEX1 CMTM3 ANAPC15 NPC2 SNX17 RANBP1 FTH1 TNNT2
UNC13D RPS27L LOXL4 ARLN AXL PEA15 SIVA1 SDF2L1 TMEM219 MOSPD3 ERH MN1 KRT75 PEF1 DCTN3 TP53INP1 MMP24 CAPNS1 RAN USP5 CAPN2 CAV1 CENPX ZNHIT1 UFC1
RARRES2 PFKL SNRPC SPAG7 COX7A2L CPA4 CTDNEP1 ST13 ISY1-RAB43 DDX6 CYB5R3 ITGAE NAP1L1 BEST1 SCD ITPA ANAPC13 PARP2 VPS72 C6orf15 IL13RA1 STK25 MAGEA8 MED24 ISCU
ATP5MF NF2 MAP3K6 NUCKS1 DPH2 MCM7 RNF138 CDCA3 LRRN1 GNB1 C22orf39 PRNP NDUFS3 ADI1 SZRD1 NUDT16L1 NPM1 PABPC1 PSORS1C1 ATP5PB TMED4 DDB2 ZXDB FN1 C8orf33
ACKR3 TUBA1B CCDC25 CLTA KCTD15 SNRPA1 HNRNPDL CALR RBX1 MYH10 DDTL VTI1B YJU2 CD99 C1orf198 RHNO1 CENPF PDXK SLC25A1 KLK6 WNT5B B4GALT2 SDR39U1 ACBD6 MTMR2
SLC35A4 LSM7 PTBP1 PCBD1 UQCR10 TSR2 LSM4 FOXS1 SSU72 TXNDC5 COMMD1 FXYD6-FXYD2 PARVA PDIA6 WDR33 NREP RCN1 PEX19 ENTPD5 ANO2 ANXA10 MYCBP2 HNRNPU ANP32B TRPM2
PPP1CA ASXL1 UBAC1 GLG1 EXOSC8 CCT5 ZMPSTE24 GP6 QPRT RPS27A RNF187 PTMA ABLIM1 CCNB2 WDR13 CUEDC2 VPS45 MORF4L1 HSBP1 C1orf216 LAMP1 ACAA2 SLC25A3 SHC1 MRPL49
POLDIP2 CHD3 COTL1 TAPBP HNRNPA2B1 PPP1CC PPT1 LSM5 DMTN TAX1BP3 KRT14 KRT80 MICALL1 BCL7C NDUFC1 COL16A1 TIMM17B SNRPA CTSC NONO RHOA SFTPA2 GHITM YWHAQ TMCO1
PTBP3 TXNRD2 HOXC11 SSR2 SRP14 KLC4 FUCA2 DCPS POLR2E DYNLRB1 UCP2 CLNS1A GLTP IKBIP MMP2 EMC10 FKBP1A RAB1B DNPH1 MTHFD1L TSEN15 XRCC5 PPP4C DDB1 RPS20
ESYT1 HRCT1 HNRNPA1 HINT1 AP2B1 CYFIP1 UBE2J1 COPZ1 MYL6 REPIN1 IFRD2 MXD3 ANKRD2 MISP SLC27A3 PDSS1 PCBP1 ABCD4 ARHGAP31 RPL30 FUNDC2 PXMP2 CBX5 GTF2IRD2B EEF1A1
PDCD7 ARPC1A MRPL33 GALNS JPT2 RTF2 SNRPG GNPDA1 SLC61A1 DCTN2 BACE2 CNN3 LMAN2 OGFOD3 NUPR1 ANXA5 MTHFD2 NEK6 HCFC1 VAMP8 COMMD7 FIS1 SMARCB1 GUCD1 PSMA1
DEPDC1 CHST3 LYRM4 COL1A1 LTAP1 MLEC KCNN4 POLR2C SHMT2 ABHD4 GSTM4 NPPC EIF2AK4 INSIG1 LSM14A GPRASP2 RACGAP1 HDAC8 FOXP1 SRSF9 ALDH4A1 FBXO7 TMEM222 ZNF428 SND1
NHP2 NDUFB2 MCM3 NDUFAB1 P4HB BCKDHA OLFML3 TMEM230 USO1 LAMA5 ATP6AP1 TGFB1I1 EDIL3 PRPS1L1 KIF5B NDUFA6 SMIM15 PGM1 DTD1 COQ8A ATP5F1E BLOC1S6 MDK ALG14 CALB2
UQCRQ INTS4 HMGA2 MCM5 NDUFA2 TZMP1 ELAVL1 GOPC TSPAN6 PON2 SLC30A9 ANKS1A SELENOH LRRC37B TRIR CDC42 MOB3C GPC6 FEN1 BCL2L11 GSTO2 MRPS16 ECHDC1 HMGB1 HMX2
APH1A LRRC41 KNSTRN TMEM14C PGK1 ANXA7 FDFT1 HDLBP RBPMS2 LIMK2 UQCRH BIRC7 RPN2 HDDC2 NRM SCCPDH NFATC3 GANAB CDCA8 IGFBP5 ERI3 HNRNPC ERCC8 KLHDC2 COPS9
PLCXD1 TNS3 CFDP1 DDOST PRICKLE2 LZTS2 TTF2 UBFD1 SIPA1L1 HSP90AB1 HAUS2 FRS2 PCBP4 MTFR2 SMPD1 MTO1 SOX12 ITM2C TFRC ZNF404 LAMTOR5 DNAL4 AKT1S1 GXYLT2 PIMREG
SMDT1 RPSA TBC1D5 MED12 CREB3L4 TCF25 SYCP2 PHLDB1 DNLZ JADE3 RPS3A DAAM2 NDUFS5 CIZ1 MAPKAP1 SRSF3 TLE5 AOX1 CAPZB RNF5 SPAG5 ICMT MAGEA3 TK1 FANCD2
CRTC3 DNPEP PEX10 RHOBTB3 COPS4 PRPF31 FAIM MPHOSPH9 HSPBP1 ZMYM4 MTCH2 TSLIG1 RO60 S100A10 KXD1 USF2 MICOS10 PTPMT1 TMEM231 ARPC1B PPP1CB RAB15 CHRAC1 FBXO11 IL17B
ERGIC3 KCTD7 GSTZ1 CRTAP PLEKHJ1
